Organism: Homo sapiens
Source: Harmonizome dataset CMAP Signatures of Differentially Expressed Genes for Small Molecules
Set type: small molecule perturbation
Association: gene-small molecule associations by differential expression of gene following small molecule perturbation
Measurement: gene expression by microarray

Increased expression (100):
- ACTL8 (actin like 8)
- ADAM8 (ADAM metallopeptidase domain 8)
- ADAMDEC1 (ADAM like decysin 1)
- AKAP13 (A-kinase anchoring protein 13)
- ALCAM (activated leukocyte cell adhesion molecule)
- ALPG (alkaline phosphatase, germ cell)
- AMPD3 (adenosine monophosphate deaminase 3)
- APOL6 (apolipoprotein L6)
- ASIC4 (acid sensing ion channel subunit family member 4)
- ATP11A (ATPase phospholipid transporting 11A)
- BIN1 (bridging integrator 1)
- BTN3A3 (butyrophilin subfamily 3 member A3)
- C2 (complement C2)
- CASP10 (caspase 10)
- CCNK (cyclin K)
- CFHR4 (complement factor H related 4)
- CHM (CHM Rab escort protein)
- CLIC2 (CLIC family member 2)
- COL1A1 (collagen type I alpha 1 chain)
- DDR1-DT (DDR1 divergent transcript)
- DLK2 (delta like non-canonical Notch ligand 2)
- DMBT1 (deleted in malignant brain tumors 1)
- DNAAF1 (dynein axonemal assembly factor 1)
- DPF1 (double PHD fingers 1)
- DRC11 (dynein regulatory complex subunit 11)
- DSTYK (dual serine/threonine and tyrosine protein kinase)
- DYRK1B (dual specificity tyrosine phosphorylation regulated kinase 1B)
- DYRK3 (dual specificity tyrosine phosphorylation regulated kinase 3)
- EDN1 (endothelin 1)
- FBLN1 (fibulin 1)
- FBXW10B (F-box and WD repeat domain containing 10B)
- FEZ2 (fasciculation and elongation protein zeta 2)
- FHL1 (four and a half LIM domains 1)
- FKRP (fukutin related protein)
- FRMD1 (FERM domain containing 1)
- FRMD4A (FERM domain containing 4A)
- FZR1 (fizzy and cell division cycle 20 related 1)
- GK3 (glycerol kinase 3)
- H3C11 (H3 clustered histone 11)
- HBEGF (heparin binding EGF like growth factor)
- HEYL (hes related family bHLH transcription factor with YRPW motif like)
- HOXD1 (homeobox D1)
- HSPA6 (heat shock protein family A (Hsp70) member 6)
- ICOSLG (inducible T cell costimulator ligand)
- IL11RA (interleukin 11 receptor subunit alpha)
- IL1RN (interleukin 1 receptor antagonist)
- INO80D (INO80 complex subunit D)
- ITGAL (integrin subunit alpha L)
- ITPR3 (inositol 1,4,5-trisphosphate receptor type 3)
- KCNMA1 (potassium calcium-activated channel subfamily M alpha 1)
- KIAA0040 (KIAA0040)
- KLF8 (KLF transcription factor 8)
- KLHL29 (kelch like family member 29)
- KLK2 (kallikrein related peptidase 2)
- KPLCE (KPRP N-terminal and LCE C-terminal like protein)
- LAIR2 (leukocyte associated immunoglobulin like receptor 2)
- LMNA (lamin A/C)
- MALL (mal, T cell differentiation protein like)
- MC2R (melanocortin 2 receptor)
- MECOM (MDS1 and EVI1 complex locus)
- MOBP (myelin associated oligodendrocyte basic protein)
- MRTFA (myocardin related transcription factor A)
- MUC2 (mucin 2, oligomeric mucus/gel-forming)
- MYL10 (myosin light chain 10)
- N4BP2L1 (NEDD4 binding protein 2 like 1)
- NDOR1 (NADPH dependent diflavin oxidoreductase 1)
- NF2 (NF2, moesin-ezrin-radixin like (MERLIN) tumor suppressor)
- NR2F1 (nuclear receptor subfamily 2 group F member 1)
- OXCT2 (3-oxoacid CoA-transferase 2)
- PARD6B (par-6 family cell polarity regulator beta)
- PDPR (pyruvate dehydrogenase phosphatase regulatory subunit)
- PENK (proenkephalin)
- PKD1 (polycystin 1, transient receptor potential channel interacting)
- PKP2 (plakophilin 2)
- PLEKHF1 (pleckstrin homology and FYVE domain containing 1)
- PLK3 (polo like kinase 3)
- PML (PML nuclear body scaffold)
- PPARA (peroxisome proliferator activated receptor alpha)
- PSAT1 (phosphoserine aminotransferase 1)
- RAC2 (Rac family small GTPase 2)
- RND1 (Rho family GTPase 1)
- ROR2 (ROR family WNT receptor 2)
- RUNX1 (RUNX family transcription factor 1)
- SDC2 (syndecan 2)
- SERHL2 (serine hydrolase like 2)
- SH3GL3 (SH3 domain containing GRB2 like 3, endophilin A3)
- SLC16A5 (solute carrier family 16 member 5)
- SLC1A7 (solute carrier family 1 member 7)
- SLC22A14 (solute carrier family 22 member 14)
- SMAD1 (SMAD family member 1)
- SPDEF (SAM pointed domain containing ETS transcription factor)
- SRGAP3 (SLIT-ROBO Rho GTPase activating protein 3)
- SYNJ1 (synaptojanin 1)
- TAP2 (transporter 2, ATP binding cassette subfamily B member)
- TBXA2R (thromboxane A2 receptor)
- TM4SF5 (transmembrane 4 L six family member 5)
- TRIM29 (tripartite motif containing 29)
- USB1 (U6 snRNA biogenesis phosphodiesterase 1)
- ZNF821 (zinc finger protein 821)
- ZSWIM1 (zinc finger SWIM-type containing 1)

Decreased expression (98):
SLC12A7, UPK3B, MVP, CDK3, LRRC49, UNC119, CEMIP, HPN, NOL12, MAPKBP1, KRT15, ALOX12P2, KIF13B, TRMT2B, PROS1, RUSF1, RNPEPL1, TTBK2, TM6SF1, CGREF1, LHX6, MYOZ1, ARSB, WFDC2, OSGIN1,
SERPINF1, ATAT1, DPY19L1P1, TLN1, PACS1, CEL, KCNN4, ARRB1, PIM2, HOXA4, ACADS, ODAD2, TICAM1, DNAJA4, A4GALT, RAD54L2, PALM, SPRY2, OVGP1, PDK2, GPR143, PIM1, NECAP2, H1-3, SYNC,
SDC3, FLT4, ZNF134, TAB1, SEC14L5, ARHGEF17, PCOTH, CORO7, CDC42EP1, LSM14B, MATCAP2, SGCG, SCN1B, H3C2, PNPLA6, PKN1, CCNO, LHX1, CEP170B, RUNDC3B, POLL, SIPA1, ADGRE5, ARID3B, FER,
TYRP1, CCT6B, GPRC5D, VEGFB, GCNT2, AFAP1, CORT, NEUROD4, KIAA0894, SPON2, DAPP1, INPP1, FBXL7, CHST8, PITX2, XRCC2, SPRYD7, TMA16, SAYSD1, ZNF778, CUL9, DMTN, CSF1R

Gene set: pirenzepine-2234
